Locuses With Increased DNA Methylation In Frontal Lobe Region Of AD Vs Control GSE72778
Mus musculus, Enrichr library HDSigDB Mouse 2021

Study: GSE72778
Set type: gene signatures collected for Huntington's disease research
Resource: https://www.hdinhd.org/

Genes (1382):
Aars2 Aatk Abca3 Abcb7 Abcd1 Abhd15 Abhd2 Abr Acap1 Acot10 Acrbp Acsl4 Acta1 Actn2 Actrt3 Adam10 Adam11 Adamts17 Adcy9 Add3 Adgrg1 Adgrg2 Adgrl4 Ado Adra1a
Adra1d Aff2 Aff3 Agap1 Agap2 Agbl4 Agrn Aifm1 Aire Ak1 Akap11 Akr1a1 Akt3 Aldh1a3 Aldh3a1 Aldh7a1 Aldoc Alg13 Alpk3 Alx1 Alx4 Amdhd2 Amer1 Amer2 Amer3
Ammecr1 Amn Amot Angptl6 Ank2 Ank3 Ankrd11 Ankrd37 Ankrd44 Anp32a Antkmt Antxr2 Ap1s2 Ap3m2 Apbb2 Apc2 Apex2 Apln Apob Apoo Apool Ar Araf Arhgap4 Arhgap45
Arhgap6 Arhgef17 Arhgef3 Arhgef6 Arhgef9 Arid5b Arl15 Armcx1 Armcx2 Armcx3 Armcx4 Armcx5 Armcx6 Arsa Arx Asah1 Atf6b Atg16l2 Atg4a-ps Atp2a3 Atp6ap1 Atp6ap2 Atp7a Atrx Avpr1a
B3gnt9 B4galnt3 Baalc Basp1 Bcap31 Bcat1 Bcl7c Bcor Bcorl1 Bex1 Bex3 Bex6 Bgn Bmp4 Bmp7 Bmp8a Bnc1 Bnip3 Bola1 Brcc3 Brwd3 Btbd19 C1galt1c1 C1ql1 C2cd4a
C2cd4b C2cd4d Cabcoco1 Cacna1f Cadm1 Calb1 Camk2n2 Camta1 Card14 Carmil2 Cask Cbln4 Ccdc160 Ccdc22 Ccdc3 Cck Ccna1 Ccnq Ccnyl1 Ccr10 Cd164l2 Cd247 Cd6 Cd81 Cd99l2
Cdc14b Cdc42ep5 Cdh1 Cdh9 Cdk16 Cdk18 Cdk2ap1rt Cdk5r1 Cdk6 Cdkl2 Cdkl5 Cdkn1c Cdx4 Celsr3 Cenpb Cenpi Cep104 Cers4 Ces4a Cetn2 Cfap184 Cfap47 Chat Chchd10 Chic1
Chm Chml Chn2 Chpf Chrdl1 Chst7 Ciart Cidea Cilp2 Cimip2c Cited1 Ckb Clcn4 Clcn5 Cldn15 Clec2l Clic6 Clip2 Clptm1 Cmc4 Cmip Cmpk1 Cmtm5 Cmya5 Cnksr2
Cnnm2 Cnp Cnrip1 Cntn1 Cntn4 Cntn5 Cntnap2 Cog2 Col18a1 Col4a5 Col4a6 Col9a2 Comt Coro6 Cox7b Coxfa4l2 Cpeb1 Cpeb3 Cpeb4 Cpt1b Cpt1c Cr1l Cracdl Crisp1 Crisp2
Crisp4 Crispld2 Crmp1 Crygn Csgalnact1 Csmd2 Csnk1d Cstf2 Ctif Ctps2 Cul4b Cyb5r2 Cyp24a1 Cyp26c1 Dach2 Dbndd2 Dbp Dbx1 Dcaf12l1 Dcaf12l2 Dchs2 Dctn1 Dctn4 Dcun1d2 Dcx
Ddr1 Ddx3x Ddx3y Def6 Dennd10 Dennd1c Derl3 Des Dffb Dgkk Dhcr24 Dhh Dhx40 Diaph2 Dio3 Dip2c Dipk1c Disc1 Dixdc1 Dkc1 Dlg3 Dll1 Dll3 Dlx6 Dmd
Dmrt2 Dmrta2 Dnaaf6 Dnai1 Dnajb5 Dnajc6 Dnali1 Dnase1l1 Dnm3 Doc2b Dock1 Dock11 Dot1l Dpm2 Dpys Dpysl4 Dpysl5 Draxin Dsc3 Dscaml1 Duox1 Duox2 Dusp1 Dusp15 Dusp6
Dusp9 Dync1i1 Dynlt3 Dynlt5 Ebf1 Ebf2 Ebf3 Ebf4 Ebp Ece2 Ecel1 Echdc1 Echdc3 Eda Edaradd Ednrb Efcab3 Efcc1 Efnb1 Egfl6 Egr3 Egr4 Ehbp1l1 Ehd4 Eif1ax
Eif2ak4 Eif3m Elavl3 Elf4 Elk1 Ell2 Elmod1 Elovl4 Emd Eml3 Emp3 Emx1 Emx2 Emx2os Enox2 Eola1 Ephx3 Epo Erbb3 Ercc6l Ergic1 Espn Esr1 Esx1 Exoc3l4
F8 Fa2h Fam110b Fam120c Fam124a Fam131a Fam131b Fam13c Fam163a Fam181b Fam199x Fam219a Fam3a Fam47e Fam50a Fancb Fbll1 Fbxl14 Fbxo17 Fbxo21 Fbxo39 Fez1 Fgd1 Fgf13 Fgfr2
Fhl1 Fhl2 Fignl2 Fkbp1b Fkbpl Flna Flnb Flvcr2 Fmc1 Fmr1 Fndc11 Fosb Foxc2 Foxd3 Foxe3 Foxf1 Foxf2 Foxi2 Foxj3 Foxk1 Foxk2 Foxl1 Foxl2 Foxo1 Foxo4
Foxp4 Fras1 Frmd5 Frmpd4 Ftsj1 Ftx Fundc2 Fuom Fxyd1 Fxyd3 Fxyd6 Fxyd7 Fyn Fzd7 Fzd9 Gab3 Gabra3 Gabre Gabrq Galnt10 Galnt12 Gas2l1 Gata2 Gata3 Gata4
Gata5 Gata6 Gatm Gbx2 Gcnt2 Gdf7 Gdi1 Gdnf Gdpd2 Gemin7 Gemin8 Gfi1 Gfra1 Gimap1 Gla Glcci1 Glipr1l2 Glra1 Glt1d1 Glud1 Gng7 Gnl3l Gnpnat1 Gon4l Gpc3
Gpc4 Gpc5 Gpkow Gpm6b Gpr101 Gpr158 Gpr173 Gpr19 Gpr26 Gpr37 Gpr37l1 Gpr50 Gpr6 Gpr62 Gpr85 Gprasp1 Gprasp2 Gpx1 Gramd1b Gria2 Gria3 Grid1 Grik2 Gripap1 Grm1
Grm2 Grm3 Gsap Gsc Gspt2 Gsx1 Gtf2h4 Gykl1 H2bc18 H3c13 H3c2 H4c6 Has1 Haus7 Hccs Hcfc1 Hdac4 Hdac6 Hdac8 Hdhd5 Hdx Henmt1 Heph Hhip Hk2
Hlcs Hmgb3 Hmgn5 Hnf1b Hnrnpf Hnrnph2 Hoatz Hormad2 Hoxa2 Hoxa3 Hoxa4 Hoxa5 Hoxa6 Hoxa7 Hoxb1 Hoxb3 Hoxb4 Hoxb6 Hoxb7 Hoxb9 Hoxc4 Hoxc5 Hoxc6 Hoxd10 Hoxd11
Hoxd8 Hoxd9 Hr Hs3st3a1 Hs3st3b1 Hs6st2 Hsd17b1 Hsd17b10 Hspa1a Hspa1b Hspa1l Hspa2 Htatsf1 Htr2c Htra1 Huwe1 Icam5 Idh3g Ids Ier3 Igbp1 Igf1r Igf2 Igsf1 Igsf11
Ikbkg Ikzf3 Il13ra1 Il1rapl1 Il1rapl2 Il4i1 Il7 Insm2 Insrr Ints6l Iqck Iqsec2 Irak1 Irf2bp1 Irf6 Irs2 Irs4 Irx1 Irx2 Irx4 Irx5 Isl1 Islr2 Ism1 Itm2a
Itpkb Itpripl2 Jade3 Jam3 Jarid2 Jph4 Kcna7 Kcnab3 Kcnc1 Kcnc3 Kcnc4 Kcnd1 Kcng4 Kcnip3 Kcnj12 Kcnn4 Kctd11 Kdm3b Kdm4c Kdm5c Kdm5d Kdm6a Kdr Khsrp Kif17
Kif1a Kif21b Kif3a Kl Klc2 Klf14 Klf8 Klhl13 Klhl15 Klhl34 Klhl35 Klhl4 Knstrn Krt19 Krt7 Krt77 Krt84 Ky L1cam Lag3 Lage3 Lamb3 Lamp2 Lancl3 Las1l
Lbx1 Lbx2 Ldoc1 Lefty1 Lefty2 Lgalsl2 Lhx6 Lhx8 Lig4 Limch1 Lims2 Lingo3 Lmnb2 Lmx1a Lmx1b Lonrf2 Lonrf3 Loxl2 Lpar5 Lpin1 Lratd1 Lratd2 Lrba Lrch2 Lrif1
Lrp1b Lrp5 Lrrc10b Lrrc71 Lrrfip1 Ltk Lyrm4 Lysmd1 Mab21l2 Macrod1 Macrod2 Macroh2a2 Maff Maged1 Maged2 Magee1 Magee2 Mageh1 Magix Magt1 Maml3 Mamstr Maoa Maob Map1b
Map1lc3a Map3k11 Map3k15 Map4k1 Map4k4 Map7d2 Map7d3 Mapk15 Marcks Matn2 Mbnl3 Mbp Mbtps2 Mcc Mcf2 Mcf2l Mcts1 Mecp2 Med12 Med14 Medag Megf11 Mettl16 Mex3d Mga
Mgat3 Mgmt Mid1 Mid1ip1 Mid2 Mir106a Mir1247 Mir346 Mir718 Mixl1 Mkx Mlxipl Mmgt1 Mmp15 Mmrn2 Mocs1 Mog Morc4 Morf4l2 Mosmo Mospd1 Mospd2 Mpdu1 Mpl Mpp1
Mpp2 Mpped1 Mrpl28 Mrpl32 Mrtfb Msc Msl3 Msn Msx2 Mta2 Mta3 Mtcl2 Mtcp1 Mtm1 Mtmr1 Mtmr11 Mtmr7 Mturn Myadml2 Myo10 Myo1d Myo1f Myo1g N4bp2l2 Naa10
Nacad Nags Nap1l2 Nat8l Nav1 Nbeal2 Ncam1 Nde1 Ndp Ndrg4 Ndufa1 Ndufb11b Nefm Neurl4 Neurog2 Nexmif Nfasc Nfe2l3 Nfic Nfix Nhlh2 Nhs Nhsl2 Nipal4 Nkain4
Nkap Nkrf Nkx2-2 Nkx2-4 Nkx3-1 Nkx6-1 Nkx6-2 Nlgn3 Nol4l Nono Nos1ap Notch1 Notch4 Npas3 Npm2 Nppc Nptx2 Nr0b1 Nr3c1 Nr5a1 Nrbf2 Nrde2 Nrip2 Nrip3 Nrk
Nrp2 Nrsn1 Nrtn Nrxn2 Nsd1 Nsdhl Nsun5 Ntrk1 Ntsr2 Nub1 Nudt1 Nudt10 Nup62cl Nxph1 Nxph2 Nxph4 Nxt2 Nyap1 Obscn Ocrl Ofd1 Ogt Olig2 Ophn1 Osbpl5
Osr2 Otud5 Otx2 Pabpc5 Pacrg Padi2 Pak3 Pank4 Papln Paqr6 Paqr9 Pard6g Pax3 Pax6 Pax9 Pbdc1 Pbx1 Pcdh11x Pcdh17 Pcdh19 Pcdh7 Pcdh8 Pcdhb1 Pcdhga1 Pcdhga10
Pcdhga11 Pcdhga12 Pcdhga2 Pcdhga3 Pcdhga4 Pcdhga5 Pcdhga6 Pcdhga7 Pcdhga8 Pcdhga9 Pcdhgb1 Pcdhgb2 Pcdhgb4 Pcdhgb5 Pcdhgb6 Pcdhgb7 Pcdhgc3 Pcdhgc4 Pcdhgc5 Pced1a Pcsk1n Pcsk9 Pcyt1b Pde1a Pde4c
Pde4d Pde8a Pde8b Pdgfra Pdha1 Pdha2 Pdk3 Pdlim2 Pdzd11 Pdzd4 Penk Per3 Pfn3 Pgk1 Pgrmc1 Phactr1 Phax Phf6 Phf8 Phka1 Phka2 Phldb1 Phyhipl Piezo2 Piga
Pim2 Pin4 Pir Pitpnc1 Pitx1 Pja1 Pjvk Pkp1 Plcb2 Pld4 Plec Plekhb1 Plekho2 Pllp Plp2 Plpp4 Plxna3 Plxnb1 Plxnb3 Plxnc1 Pnck Pnma3 Pnmt Pola1 Pomgnt2
Porcn Pou3f1 Pou3f2 Pou3f3 Pou3f4 Ppp1cc Ppp1r13l Ppp1r14a Ppp1r3f Ppp2r1a Ppt2 Pqbp1 Praf2 Prag1 Prdm13 Prdm14 Prdm16 Prdm6 Prdm8 Prdx4 Prickle3 Prkcz Prkra Prkx Prlhr
Prnd Prom1 Proser2 Prph Prps1 Prps2 Prr7 Prrg1 Prrt1 Prrt3 Psma2 Psmb10 Psmd10 Ptchd1 Ptgds Ptma Ptpdc1 Ptprf Ptprn Ptprn2 Ptprs Pwwp3a Pxk Pyy Qrfpr
Rab11fip1 Rab11fip4 Rab1b Rab33a Rab35 Rab39b Rab9b Radil Radx Rai2 Ralgds Rap2c Rasa3 Rasd1 Rasgef1c Rasl11b Raver1 Rbbp4 Rbbp7 Rbfox1 Rbm10 Rbm3 Rbm41 Rbmx Rbmx2
Rbmxl1 Rdh10 Rec8 Renbp Reps2 Rere Rfesd Rgn Rgs10 Rgs14 Rgs20 Rgs22 Rgs9bp Rhob Rhobtb3 Rhod Rhpn2 Ribc1 Ribc2 Ric3 Rin3 Rlim Rnf112 Rnf128 Rnf207
Rnf208 Rnf32 Rnf39 Rnpc3 Rnps1 Rp2 Rpa2 Rpgr Rpl10-ps3 Rpl36a Rpl36al Rpl39 Rpp25 Rps4x Rps6ka3 Rps6ka6 Rps6kl1 Rragb Rtl4 Rtl5 Rtl8a Rtl9 Rtn1 Rtn4rl1 Rtp1
Runx2 Runx3 S100b Sall3 Samd11 Sarm1 Sat1 Scml2 Scn2b Scnm1 Scrt2 Scube1 Sdcbp2 Sdccag8 Sdhd Sec14l1 Sec31b Sema3b Sema4b Serp2 Serpinb9h Sgk1 Sh3bgrl Sh3bp4 Sh3kbp1
Shb She Shisa2 Shisa6 Shld2 Shox2 Shroom2 Shroom4 Siglec15 Sim1 Six3 Six6 Skap1 Ski Slc10a3 Slc12a5 Slc12a8 Slc16a1 Slc16a11 Slc16a2 Slc17a7 Slc18a3 Slc1a2 Slc22a23 Slc25a10
Slc25a14 Slc25a43 Slc25a5 Slc25a53 Slc35a2 Slc38a3 Slc38a4 Slc38a5 Slc43a1 Slc44a2 Slc4a4 Slc6a1 Slc6a4 Slc6a6 Slc6a8 Slc7a10 Slc7a3 Slc7a5 Slc8a2 Slc9a3 Slc9a6 Slc9a7 Slc9d1 Slitrk1 Slitrk2
Slitrk4 Smad2 Smarca1 Smc1a Smc1b Smim10l2a Sms Smurf1 Sncg Sned1 Snord61 Snx12 Snx21 Snx25 Snx31 Sod3 Sorbs1 Sowaha Sowahd Sox1 Sox10 Sox18 Sox2 Sox3 Sox5
Sp5 Sp6 Sp8 Spaca5 Spag6l Spata18 Spats1 Speg Spg11 Spi1 Spib Spin4 Spock2 Spock3 Spon1 Sqle Srcin1 Srgap3 Srpk3 Srpx Ssbp3 Ssc4d Ssr4 Sst Sstr1
Sstr4 St18 St7 Stag2 Stard3 Stard8 Stk26 Stk32c Stmn4 Stxbp5l Sult4a1 Suv39h1 Sycn Syde1 Syn1 Syne3 Syngap1 Synpo Syp Syt11 Syt14 Syt15 Syt16 Sytl1 Sytl4
Tab3 Tacc2 Tada2b Taf1 Taf4 Taf7l2 Taf9b Tafa1 Tbc1d1 Tbc1d25 Tbc1d8b Tbcd Tbl1x Tbx1 Tbx15 Tbx2 Tbx22 Tbx3 Tbx4 Tcea2 Tceal1 Tceal3 Tceal5 Tceal7 Tceal8
Tceal9 Tceanc Tektl1 Tex26 Tfap2a Tfap2b Tfdp1 Tfe3 Tgfbr2 Tgm2 Thap3 Thbd Thbs1 Thoc2l Thrb Timm13 Timm17b Timm8b Timp1 Tle1 Tlx2 Tmeff2 Tmem132c Tmem132d Tmem164
Tmem171 Tmem185a Tmem229a Tmem232 Tmem255a Tmem26 Tmem35a Tmem45b Tmem47 Tmlhe Tmsb15a Tmsb4x Tmtc1 Tnfaip2 Tnfrsf10b Tnk1 Tnrc6c Tns2 Tns3 Tnxb Tor4a Tox3 Tpbg Traf3ip2 Trappc2b
Tril Trim15 Trim2 Trim59 Trim67 Trim71 Trim72 Trim9 Trmt2b Tro Trpc4 Trpc5 Trps1 Tsc22d3 Tspan10 Tspan14 Tspan6 Tspan7 Tspyl2 Tspyl5 Tsr2 Ttbk1 Ttc12 Ttc22 Ttll9
Ttyh1 Ttyh2 Twist2 Txlng Tyro3 Uba1 Ubash3b Ube2a Ubl4a Ubqln2 Ubtd1 Uhrf1 Ulk2 Unc5b Unc79 Upf3b Upk3b Upp1 Uprt Uqcrc1 Usp11 Usp27x Usp42 Usp51 Usp9x
Usp9y Utp14a Uty Uxt Vars2 Vav2 Vax1 Vbp1 Vgf Vma21 Vps13d Vps16 Vps37b Vsig10l Vwa1 Vwa3b Vwa8 Vwc2 Wdfy3 Wdr13 Wdr26 Wdr44 Wdr45 Wdr86 Whrn
Wnk3 Wnk4 Wnt1 Wnt6 Wtip Xiap Xk Xkrx Yipf6 Zbtb12 Zbtb33 Zbtb38 Zbtb45 Zbtb46 Zc3h12d Zc4h2 Zcchc12 Zcchc14 Zdhhc12 Zdhhc15 Zdhhc9 Zfpm1 Zfx Zic3 Zic4
Zik1 Zmat1 Zmiz1 Zmym3 Zscan18 Zxdb Zyg11a
